Silenced gene: PLA2G15
Species: Homo sapiens
Database: CM4AI KOLF21J CRISPRi Gene Perturbation Atlas, Harmonizome

Up-regulated genes (187):
PLEK2, TRIM77, CEBPA, HSD17B13, SOHLH1, HGD, SPSB3, STAT5A, TENT5B, CCN6, SDSL, ATP2B3, NOXO1, ENPP6, FAM86B2, OR51M1, ZNF28, CHST4, APOC2, MMP10, MPP4, RPS27A, SOX3, RSPH1, HTR3D,
GRAPL, LVRN, GOLGA8Q, H2BW1, DNAJC22, IL2RB, PRRT1, ADH1A, RNASE11, NARF, SGCA, LGALS12, RAB6C, C11orf16, HTATIP2, C7orf33, NOTCH2NLB, SERINC4, FIMP1, UPK1A, LBX2, EPHB3, EGR4, CIMIP6, GBA3,
IFITM5, SERPINE3, RCSD1, GMNC, C9orf57, MXRA8, PCK1, HMGB4, SRD5A3, C8orf48, BTN1A1, MAML1, INHBC, CFAP47, NLRP9, OR52N4, TUBB1, SH3TC2, TEX12, MICA, TRPV4, SCNN1G, ATOH8, GCM2, SPRR2A,
B3GALT2, ANOS1, STYXL2, S100G, ZNF16, CD8A, ELOVL3, CABCOCO1, ELFN2, LBP, RPS17, ATPAF1, SRPX2, SLC30A2, FOXP3, DYDC2, CLEC4D, MARS1, ARPP21, KNOP1, NAA16, SPATA31G1, TIMM50, DLK2, TBC1D21,
C3orf22, C13orf46, CCDC90B, C14orf93, MAS1, MYZAP, CATIP, CALHM5, RNASE6, CFAP20DC, COX6A2, RPL37, GADL1, ARGFX, EPO, ANKRD55, HAUS2, CRISPLD2, LAT2, KIF12, SIGLEC11, CCL27, TMEM204, ABCB11, GNLY,
FBN1, HSPB9, LOC124906010, TNFRSF4, LRRC31, PCDHA7, PTPN5, UBQLNL, BARX1, TRIM29, CIMAP1C, CIBAR1, MAMLD1, ADAMTS19, ARNT2, XAF1, UBA7, GP2, NEUROD2, DRP2, SRPRA, CFAP184, CENPW, UTS2R, OR5A2,
USPL1, NPR3, KCNA2, TWIST1, PHACTR3, TTLL8, MBOAT4, SLC2A5, DNASE2B, PEAR1, IGFN1, MYOM3, ABCC3, BIRC3, OR2AJ1, BSN, UGT2A1, C15orf62, CCDC60, PEAK3, NPBWR1, GJA10, TEX53, RHEX, TSPAN32,
MSX1, CFAP276, GATD3, LIPE, BPIFC, CLCA2, ITGAM, TAS2R46, SPMIP10, HHIPL2, HM13, ALPK2
